Organism: Homo sapiens
Source: Harmonizome dataset Tahoe Therapeutics Tahoe 100M Perturbation Atlas
Set type: drug perturbation
Association: gene-drug perturbation associations by differential expression of gene following drug perturbation
Measurement: gene expression by RNA-seq

Increased expression (100):
MT2A, IGFBP3, SERPINE1, FN1, NALF1, EXT1, PHACTR1, PLOD2, AKAP12, CD44, ABI3BP, RPL35A, SMURF2, TPT1, ASPH, ERBIN, VIM, NDRG1, ENO1, HLA-B, TMSB10, RAI14, ANXA2, DTNA, RBMS3,
RPS6, CAVIN1, PALM2AKAP2, RPLP2, POTEF, RPS3, HLA-A, PTPRF, SIPA1L3, HSP90AA1, DCBLD2, RPS8, CD59, LDHA, PODXL, RPL37, ACTG1, PTK2, FLNB, LPP, F3, BZW1, PTMA, IGFBP5, PGK1,
RPS12, YWHAB, WNT5B, SPOCK1, AGAP1, ETS1, MSN, SMYD3, GBE1, RPL12, RAD51B, ZSWIM6, MT1X, RPL11, RPLP1, B2M, GNB1, SEMA5A, IMMP2L, RPL26, UACA, NAV2, NAV1, GLIS3, ADAMTS6,
DST, MAML2, LAMC1, MYO10, RPL5, RACK1, RPS13, RPL37A, RPL34, SET, CCND1, RPS17, RPS21, ZNF841, RPL30, RPL27A, ZNF804A, RPL9, RPL36A, CAST, ACTN1, THSD4, DLG1, VCL, S100A6

Decreased expression (100):
FTH1, HSP90B1, TXNRD1, GAPDH, FTL, SLC12A8, DEK, UGCG, SEC61A1, HSPA5, ARF4, GOLGA4, NAMPT, CCNL1, NUP58, TSC22D2, UBA6, TGFB2, PDIA3, SUCO, SOD2, SQSTM1, PLIN2, PABPC1, PIK3C2A,
COPB1, TFG, SRP54, SULF1, ADAM9, PHLDB2, ATP13A3, SPAG9, TPD52, MBNL2, UFM1, RICTOR, PLK2, PTBP3, TBC1D23, CTSD, RBPJ, POSTN, COG6, WAC, SMCHD1, GLS2, BHLHE40, KMT2E, SLC7A11,
DPM1, TRAM1, ANKRD10, TAX1BP1, FNDC3B, NUP153, MAP4K5, RYBP, ANKRD33B, ARL5B, NOP58, PDS5B, YWHAZ, USP3, FOSL1, MATR3, MAP1LC3B, ARFGEF2, TMEM178B, ZNF292, YME1L1, ADAM17, GRAMD2B, DNAJC25, HELZ,
STAU1, PRKDC, POLR2A, UBC, MORF4L2, PPME1, RBM39, RLF, RAD23B, BAZ2A, SPTY2D1, UBE2H, SEC31A, GOLGB1, B4GALT5, PHC3, ARID4B, OLA1, TBK1, TRPM7, EPS8, TKT, CPAP, GPCPD1, ECT2

Gene list: Almonertinib (hydrochloride)_J82
Almonertinib (hydrochloride) perturbation in J82 cell line (Tahoe Therapeutics)
